# Nutlin3a

Organism: Homo sapiens
Source: Harmonizome dataset DeepCoverMOA Drug Mechanisms of Action
Set type: drug perturbation
Association: gene-small molecule associations by differential expression of gene following small molecule perturbation
Measurement: protein expression by mass spectrometry

High expression (97):
- CDKN1A (cyclin dependent kinase inhibitor 1A)
- TP53I3 (tumor protein p53 inducible protein 3)
- MDM2 (MDM2 proto-oncogene)
- TP53 (tumor protein p53)
- CD82 (CD82 molecule)
- SERPINB5 (serpin family B member 5)
- GDF15 (growth differentiation factor 15)
- CCND1 (cyclin D1)
- FAS (Fas cell surface death receptor)
- ADAMTS7 (ADAM metallopeptidase with thrombospondin type 1 motif 7)
- FDXR (ferredoxin reductase)
- RRM2B (ribonucleotide reductase regulatory TP53 inducible subunit M2B)
- ZMAT3 (zinc finger matrin-type 3)
- MIMS2 (mitochondrial inner membrane structural 2)
- GALNT5 (polypeptide N-acetylgalactosaminyltransferase 5)
- TNFRSF6B (TNF receptor superfamily member 6b)
- RINL (Ras and Rab interactor like)
- APOBEC3C (apolipoprotein B mRNA editing enzyme catalytic subunit 3C)
- DGKA (diacylglycerol kinase alpha)
- SERPINE1 (serpin family E member 1)
- COQ8A (coenzyme Q8A)
- SEMA3B (semaphorin 3B)
- TM7SF3 (transmembrane 7 superfamily member 3)
- EPS8L2 (EPS8 signaling adaptor L2)
- TDG (thymine DNA glycosylase)
- TMEM63B (transmembrane protein 63B)
- SYTL1 (synaptotagmin like 1)
- PSTPIP2 (proline-serine-threonine phosphatase interacting protein 2)
- PDCD4 (programmed cell death 4)
- PLEKHG1 (pleckstrin homology and RhoGEF domain containing G1)
- HSPG2 (heparan sulfate proteoglycan 2)
- MICALL1 (MICAL like 1)
- TIGAR (TP53 induced glycolysis regulatory phosphatase)
- LACC1 (laccase domain multifunctional purine nucleosidase 1)
- RHOD (ras homolog family member D)
- ISYNA1 (inositol-3-phosphate synthase 1)
- CMBL (carboxymethylenebutenolidase homolog)
- PTPRE (protein tyrosine phosphatase receptor type E)
- ALDH1A1 (aldehyde dehydrogenase 1 family member A1)
- DEPTOR (DEP domain containing MTOR interacting protein)
- PTGES (prostaglandin E synthase)
- PGPEP1 (pyroglutamyl-peptidase I)
- KLK7 (kallikrein related peptidase 7)
- EFNB1 (ephrin B1)
- IKBIP (IKBKB interacting protein)
- PLXNB1 (plexin B1)
- LRP10 (LDL receptor related protein 10)
- ADGRG1 (adhesion G protein-coupled receptor G1)
- MAP3K12 (mitogen-activated protein kinase kinase kinase 12)
- KDM4B (lysine demethylase 4B)
- SESN1 (sestrin 1)
- ICAM5 (intercellular adhesion molecule 5)
- CIC (capicua transcriptional repressor)
- JARID2 (jumonji and AT-rich interaction domain containing 2)
- DDTL (D-dopachrome tautomerase like)
- METTL8 (methyltransferase 8, tRNA N3-cytidine)
- PANK1 (pantothenate kinase 1)
- CCDC150 (coiled-coil domain containing 150)
- RETSAT (retinol saturase)
- DUSP14 (dual specificity phosphatase 14)
- TRIM3 (tripartite motif containing 3)
- LAMB2 (laminin subunit beta 2)
- ARVCF (ARVCF delta catenin family member)
- UNC5B (unc-5 netrin receptor B)
- MKNK2 (MAPK interacting serine/threonine kinase 2)
- TAP1 (transporter 1, ATP binding cassette subfamily B member)
- TLR3 (toll like receptor 3)
- FUCA1 (alpha-L-fucosidase 1)
- ABHD4 (abhydrolase domain containing 4, N-acyl phospholipase B)
- SLC43A2 (solute carrier family 43 member 2)
- ALDH1A3 (aldehyde dehydrogenase 1 family member A3)
- TM7SF2 (transmembrane 7 superfamily member 2)
- GBE1 (1,4-alpha-glucan branching enzyme 1)
- BAX (BCL2 associated X, apoptosis regulator)
- SFN (stratifin)
- KSR1 (kinase suppressor of ras 1)
- ASS1 (argininosuccinate synthase 1)
- DPYSL4 (dihydropyrimidinase like 4)
- SUGCT (succinyl-CoA:glutarate-CoA transferase)
- TINAGL1 (tubulointerstitial nephritis antigen like 1)
- DDB2 (damage specific DNA binding protein 2)
- TP53I11 (tumor protein p53 inducible protein 11)
- HSPA4L (heat shock protein family A (Hsp70) member 4 like)
- PLEKHF1 (pleckstrin homology and FYVE domain containing 1)
- CCNE1 (cyclin E1)
- SIDT2 (SID1 transmembrane family member 2)
- ANKS6 (ankyrin repeat and sterile alpha motif domain containing 6)
- TRAF4 (TNF receptor associated factor 4)
- ALS2CL (ALS2 C-terminal like)
- ZBTB5 (zinc finger and BTB domain containing 5)
- CDKN1B (cyclin dependent kinase inhibitor 1B)
- ITPKC (inositol-trisphosphate 3-kinase C)
- NADSYN1 (NAD synthetase 1)
- TAB3 (TGF-beta activated kinase 1 (MAP3K7) binding protein 3)
- SESN2 (sestrin 2)
- CDK18 (cyclin dependent kinase 18)
- CASZ1 (castor zinc finger 1)

Low expression (100):
BIRC5, CCNB1, DONSON, DEPDC1, RAD54L, PLK1, PCLAF, AURKA, FBXO5, BUB1, GTSE1, CDCA3, CLSPN, CDC20, GMNN, CDC6, NUSAP1, UBE2C, WDR76, AURKB, TK1, CCNA2, CDCA2, STIL, KIF22,
CCNB2, ANLN, CCNA1, DIPK1B, SHCBP1, CDC7, CDKN3, SGO1, RRM2, KIF20A, TRAIP, ESCO2, CDCA8, PIMREG, RACGAP1, ORC6, TACC3, PRC1, TOP2A, CKAP2L, ASPM, ZWINT, HMMR, INCENP, SUV39H1,
PRR11, KIF18A, EXO1, CKAP2, PTTG1, KIFC1, CDCA5, MCM10, CDT1, ECT2, DBF4, DLGAP5, TTK, GAS2L3, CEP55, RAD51, ARHGAP19, TPX2, CENPF, RAD51AP1, MTFR2, UBE2S, KIF2C, KNL1, MIS18BP1,
USP37, SKA2, KIF11, CCNF, NET1, DTL, KIF23, CDC25C, ARHGAP11A, KIF20B, HJURP, CHEK1, BUB1B, DEPDC1B, RGS3, MYBL2, SASS6, MTBP, ARHGEF39, BRCA1, BARD1, UBE2T, SACK1D, MELK, SKA1

Link: https://pubchem.ncbi.nlm.nih.gov/compound/11433190
